Gene set: LJP005 HCC515 24H-dasatinib-0.37
Species: Homo sapiens
Database: Enrichr library LINCS L1000 Chem Pert
Set type: genes differentially expressed after treatment with a drug or compound
Resource: https://clue.io/

Up-regulated or higher (111):
CAPN1, CA12, VAT1, EFNA1, CAMK2N1, SPDEF, SELENOP, SLC15A2, SERPINF1, SEL1L3, EPAS1, PLPP3, AKR1C1, MTSS1, UCP2, VPS13B, MAGED1, UGDH, CYP4B1, NEAT1, RBM47, FTH1, NBEA, CTSA, SLC39A6,
DEPTOR, SCPEP1, TBC1D9, ALDH1A1, LITAF, TNFAIP2, C3, RTN3, PENK, VDAC1, CES1, MAGED2, GRN, TTC39A, HGSNAT, AKR1C2, BASP1, SLPI, FAM8A1, ANXA4, LGALS8, ASAH1, TGFBR3, SYBU, PYCARD,
CTSB, VTCN1, XBP1, JUP, STAT3, PLXNB2, COL4A5, TACSTD2, NEFH, FBLN1, NUPR1, EPHX1, WDR19, WIF1, WASHC4, MUC1, CRIP1, FGB, AGR2, MVP, ORAI3, SAT1, CAT, QPRT, ALCAM,
SULT1A1, SQLE, TXNIP, P4HTM, CLU, PLD3, RHOB, KYNU, ATRX, H2BC5, CHGB, H2AC6, CFB, NFE2L1, BSCL2, SELENBP1, ALDH3B1, WFDC2, FGA, FGL1, BAZ2B, CP, SYT1, BCL3, ALDH2,
PBX1, CEBPD, SPTSSA, SCNN1A, FGG, C5, NXN, IFT81, SPP1, EYA1, FOXO4

Down-regulated or lower (73):
PMP22, PLAT, RRM1, CA2, SPRY2, TLR4, FERMT1, PLN, HMGCS2, SERPINE2, PRIM1, CDH2, MMP12, S100A2, KLF4, CBFB, ARL4C, TUBB6, EPB41L2, ATG3, SLC16A1, TSC22D2, CDC25A, CCL2, RPIA,
SUV39H1, MCM10, FABP7, CTNNAL1, CXCL14, CHST2, CCNA2, MICAL2, ALDH1A3, FABP5, TMPO, CDC6, SERPINB5, UCHL5, KRT6B, CCNE2, POSTN, MARCHF3, MCM4, SATB2, HBB, CLTB, ASF1B, TMEM158, DUSP6,
EPHA2, UBR7, GATA6, TBX2, SPHK1, PHLDA2, GINS1, STK17A, GAL, SPDL1, HNRNPAB, HOPX, ADAM19, CCND1, FOSL1, DHFR, PRDX2, CDCA4, MCUB, IER3, LPL, EIF5A, PPIF
